Set: CSTF3
Species: Homo sapiens
Database: Harmonizome dataset CM4AI KOLF21J CRISPRi Gene Perturbation Atlas
Description: cleavage stimulation factor, 3' pre-RNA, subunit 3, 77kDa. The protein encoded by this gene is one of three (including CSTF1 and CSTF2) cleavage stimulation factors that combine to form the cleavage stimulation factor complex (CSTF). This complex is involved in the polyadenylation and 3' end cleavage of pre-mRNAs. The encoded protein functions as a homodimer and interacts directly with both CSTF1 and CSTF2 in the CSTF complex. Alternative splicing results in multiple transcript variants encoding different isoforms. [provided by RefSeq, Jul 2008] (NCBI Entrez Gene Database, 1479)
Set type: gene perturbation
Association: gene-gene perturbation associations by differential expression of gene A following perturbation of gene B
Measurement: gene expression by RNA-seq

Increased expression (452):
TSPEAR, SLC17A8, FAM241A, ARHGAP45, NRTN, MAP2K7, RETREG1, GATM, ZFPM1, QRICH2, PF4, TTC33, CD96, NOL3, TTC21A, KCNB1, ASPNAT, ZNF428, SDCBP2, EHD3, WHAMM, SLIT1, UCMA, NRG4, DNLZ,
COL13A1, SNX19, SIRT6, PLCG2, H3C4, TSC22D3, LAMB2, APBA3, TMEM231, ZNF605, CLK3, LIPE, PEX39, LGALS7B, ARL10, PEX11A, MEIS2, ASXL3, CYTH2, MALL, ARHGEF33, LRRC34, POMT2, IFT46, PDE12,
TSBP1, EBF1, H4C13, C1GALT1C1, CDK2, NALF2, RTCA, ATOSA, NAA38, MSRA, NACC1, LYRM1, TIPARP, AKAP6, SERF1A, SYCP1, KBTBD11, TRIM72, TMEM144, ARSA, PMFBP1, HRH1, COL7A1, CORO1A, FLI1,
SCARA3, NFKBIL1, SLC25A20, SLX4, MTHFD1, LIPI, LEFTY1, LCN12, SH3RF2, IZUMO1, HCST, PLEKHO2, ZNF174, PTPRR, KLK1, ZNF98, CATSPERQ, TMEM240, SNAP25, MVP, MUC1, SMIM10L2B, KCNJ8, TMEM198, MSS51,
CD163L1, HMSD, PNMA6A, TMEM191C, CPT1B, USF1, CYB561D1, SMARCD3, HORMAD2, PKD1L1, LIN37, KHNYN, PLIN4, CSRP1, MYO7A, FAM86B1, TRPV3, SKIDA1, A4GALT, LRRTM2, GABRA4, LRRTM1, EXO5, HEATR4, ENPEP,
PPARG, TMEM120A, CHGA, USP27X, ZNF705B, UNC5CL, CADM3, ALX3, ALX4, DPY19L2, BGN, LINGO3, OTOG, ARC, SEMA4F, SEMA4A, TEP1, LMTK1, IMPG2, THBS3, NBPF10, TMPRSS5, C20orf203, C16orf96, DUSP4,
ERVW-1, WASHC3, SELENOM, H2BC15, GLYATL1B, CFAP90, ARMH1, DYNLT2, PNMA8C, C19orf85, SPMIP8, IL6ST-DT, TERB1, ATP5MGL, CPHXL2, LRRC51, EEF1AKMT3, LARGE1, JAML, LYSET, CFAP144, SLC49A3, TEKTIP1, STRIT1, SLC4A10,
TIPE3, BRSK1, AMZ2, GZMK, MYH11, DMXL2, RNF113A, ESR2, TBX6, SUMO4, LYSMD1, HYI, SVEP1, C5orf58, SNX22, ZBTB17, PYDC1, NXPE4, GAS6, LYSMD2, SEMA3C, C1QTNF9, ADGRB1, STARD8, BCDIN3D,
GPR135, GPR83, CCDC102A, CCDC102B, ASIC4, SYT12, ATP6V1G2, SAMD13, SAMD14, RASAL1, GJD3, CCR9, POLD3, MTMR14, ST3GAL5, RBM45, GINS3, C2, BAALC, CA13, LY6G5B, LRP3, AK2, ACSM1, PRPH,
CFAP44, OMD, TMEM150C, DIABLO, ARIH1, TTC12, DNASE1L1, MFSD6L, PROK2, TGFB1I1, C17orf107, COL28A1, HERC3, TULP2, LPAR6, TK2, ALDH5A1, RCC2, ARL6IP4, GALNT12, SULT1C4, TRPM2, COL5A3, CYP2J2, TCTA,
FGF18, RHBDF1, ABCB1, ABCB6, PEX11B, MAEL, TMEM74B, LIN7B, VARS2, F11, RARB, SYNPO, F2RL1, NIPAL2, SCN11A, CCDC181, POU6F1, SNURF, CBX7, XG, PCDHGA6, C2CD4D, SERP2, SNX33, MAPK4,
C15orf61, CRYBB1, TFAP2E, IL1A, NANP, ARHGAP27, ANKLE1, IGFBP4, IGFBP3, PAMR1, PHLDA3, SYNM, MS4A7, EBLN2, SNTA1, CYP27C1, NAALADL1, SLC9B1, NDNF, RASEF, MOGAT1, TBKBP1, C11orf42, TP53TG5, HMX2,
PLXNA3, MPP1, GPR157, GP1BA, SLC22A3, GPC5, ANKDD1B, PNLDC1, FAM9B, CDH24, CKMT2, ABCC1, CHD1L, LGALS9, AOX1, RLN2, ITGA3, CPEB2, CBY3, BHLHA15, KIF2B, LGI4, TMEM125, SMPD3, PCSK4,
CRYGB, TM4SF19, YJEFN3, MMP26, MDH1B, PRSS27, VPS37D, GLB1L2, FRMPD1, IFFO2, GNB3, GPRC5A, XIRP2, FRMPD2, ANGPTL3, DYNLT3, ZGLP1, RNF141, SCUBE2, NXF1, GLMP, POLM, TOR2A, SCD5, FAM110D,
DHRS2, AGBL4, CPTP, HIGD1B, CHTF8, MAFA, MYO15A, PSMA5, SDR9C7, NSD1, ACAP2, PALS2, C1orf52, MCM3AP, PSMB3, TFAP4, SAPCD2, TTC9C, IRGQ, UBE2E3, CHRM5, FHDC1, B2M, PPFIA1, PKN2,
CSPP1, H1-5, SDHD, GRID2, ZNF317, LRAT, AUTS2, SPRING1, ZDBF2, ATF1, KANSL3, TRIM27, MTHFD2L, WWC1, RNF214, NOP14, FBXO28, DMKN, PCGF2, IQGAP2, SLC39A1, KCTD3, TBL1X, USP8, RAB5IF,
ZMAT3, GON4L, AKIRIN2, URB2, DYRK4, MKS1, CHST2, KICS2, FLYWCH1, TNK1, LYPD1, BOLA1, H4C12, MANEAL, BSPRY, TSPAN15, CLCN2, SPON2, MAN1B1, TMEM234, PITPNA, ZNF432, SNX32, TRO, PPM1J,
OAF, ZNF268, NRK, NEDD9, CREB3L2, NLGN2, HDDC3, CWF19L1, ATP13A2, PLD2, EPPK1, RAPGEF6, ARL8B, TIGAR, MME, IREB2, SIKE1, B4GALNT3, GPI, MPPED2, KIZ, CCDC149, GM2A, MMP11, GUCY2C,
ANLN, GEMIN7

Decreased expression (304):
PRUNE2, SRRM4, SRGAP2B, ANAPC13, DCXR, TRIP6, ERBB3, CYB5D2, RPS6KA2, PTPN23, MFN2, LRFN4, PIH1D1, SLC38A7, ARFIP2, TMEM116, H2BC11, PALM3, TRIM6, EGLN2, BRMS1L, ANKRD9, TMEM208, VPS26B, IFT88,
ZSCAN32, ARMC9, SNAPC3, TMEM184B, MRPL17, WDR6, RLIG1, SGCB, CILK1, PCED1B, SYNGR3, TNFAIP1, CD74, ZNF615, REL, SPECC1L, TMEM218, ARHGEF17, FBXL6, RHOG, RHOB, STK32B, DBT, PSEN1, ARL4D,
PAIP2, DNAH1, TMEM143, GRM4, PFKFB4, ROGDI, GNAS, ERC2, TTPAL, DCAF13, SDC3, DZIP3, MAP3K8, AMACR, ZNF875, DUSP1, TMEM263, PPP2R2C, HSPA9, CYB5D1, NKAP, MON1A, PRR5, KCNQ4, CARF,
CAPN7, ZNF723, VPS50, SELENOH, YJU2, BTBD2, BET1L, RCAN2, PIM1, A2ML1, SLC9A5, DTX4, SERGEF, COX4I1, CRTC2, ZBTB2, PUS7L, FDXR, CCBE1, NOL9, KLF13, TMEM59L, ATP13A1, STXBP4, NBPF14,
PAK3, GCAT, ZBTB18, CRAT, CAPN15, PPP2R5A, CHAC1, TCN2, GABRP, ABHD2, BAP1, CDKN2AIP, SLC52A3, RHBDD1, ZNF212, SMG9, PELO, SPRYD7, DCDC2C, NCAPH2, UGT3A1, PKD1, ZNF418, GOLT1B, SMAD7,
ZNF331, TSPAN17, B4GALT7, MT1F, KCTD11, PIAS1, EIF3D, ANAPC4, RIMKLA, MEPCE, CCDC74A, ZCCHC24, SHANK3, NOTCH1, HTR1A, PROCR, SCRN3, USH2A, AKTIP, B3GAT2, NCKAP5, VSIG10L, ZWILCH, ABCD4, DDA1,
IQSEC2, DENND10, HMGN5, RPTOR, NDC80, CARD19, TBK1, PEX2, CHMP1A, PI4K2B, IQCH, ENTPD1, DEF8, ETHE1, TESK2, ELP6, SMIM8, RELCH, CRABP2, PIK3C3, PEX7, TMEM161A, FRAT2, DOK5, SLC33A2,
POLR3A, JOSD1, MTMR3, DUSP12, CRYGD, VAC14, TERF2, VAT1, NCOA3, CABIN1, MDK, GTF3C4, LRP4, GUCY1A2, SRSF7, C16orf46, FAM76A, SYT11, CCDC122, FKBP7, CCDC120, ZNF74, TAPT1, FASTKD5, BCAM,
PPM1N, CLDN4, GZF1, SGTA, MTG2, TMEM276, ACTR1B, ZNF805, GOLT1A, RCCD1, WDCP, CAND2, SDHAF4, GTF2IRD2B, EVI5L, SLC25A27, CRTC3, GIT1, KPNA6, MACROH2A1, MRPS11, GTPBP3, MZT2A, UBE2Q2, ZER1,
POLR3B, MAP7D3, POLR2C, UBA6, SAC3D1, VWA8, PRRT2, ZNF274, PLEKHA3, PEX26, TRIM46, COLGALT1, YARS1, CCP110, ATF3, GOLGA3, FBXO3, DRC11, GMPS, LRRC28, SCAP, PML, COPS4, BRD8, N4BP3,
IFTAP, FAM53C, SPAG16, ZNF10, DBI, PSMB2, GREB1, EMC2, ZNF611, IKBKB, ARHGAP18, ADCY8, MYL6, POLR2J3, MRPS6, LINC02983, PSMB6, AKNA, ZNF585A, NIPSNAP3A, MAP9, SLC25A44, RPP25, TRABD2B, MXRA7,
TIMM10, RUFY3, FAM3C, BCL10, POLE4, GRIA4, PLPPR3, TUBD1, CCDC9, SIRAL2, UQCC6, DCAF17, VIPR2, ERAL1, GATD3, MFSD6, UNC45A, DRAXIN, TOP3B, SRF, TVP23A, ANP32E, SPIN2A, CYB5R4, PPFIA3,
MCTS1, B3GLCT, DAPK3, CATSPER2
